Gene list: A549 BARASERTIB 1ΜM 24H
Species: Homo sapiens
Database: Enrichr library Sciplex Drug Perturbation Signatures 2025
Set type: genes differentially expressed after treatment with a drug or compound
Resource: https://jaspar.elixir.no/

Up-regulated or higher (500):
FBXW11, SEC31A, LRRFIP1, HECW1, CTSB, SREBF2, HSD17B14, SULF2, MDM2, HSPA5, ASCC3, COMMD1, PRAG1, TNKS2, ARHGAP18, ADAM9, RAB10, GSTP1, SSBP2, RPLP2, SKAP2, PPTC7, RAPGEF2, MINK1, GDE1,
AKAP10, CD63, ABCC5, D2HGDH, EIF3H, ROBO1, SLC11A2, POLR2L, MEF2D, TAF3, AFF1, PDCD10, PACSIN2, CPNE4, RBMS1, UBE2E1, ANXA2, CMIP, ADI1, PHACTR2, CHORDC1, FMNL2, SRGAP1, GRN, LARGE1,
NPTN, ZSWIM6, LSM12, ARL15, UBR4, CSNK1G1, ABCC2, SLC2A6, GIGYF2, SLC20A2, TMEM68, ETV6, LIN7A, MAP1B, PROCR, ACTR2, NFAT5, TRAM1, RBMS2, MPRIP, PCYOX1, MRTFA, TBC1D16, LASP1, GOLPH3L,
RPL27A, TNPO1, LRRC28, NTN4, USP9X, DCAKD, TXNRD1, KANSL1, SPG11, RNF130, TPCN1, EPRS1, PLD3, DHX34, NSMCE2, SLC30A7, EXOC6B, NPAS2, ZC3HAV1, CYRIB, HFE, SFTPA2, ATP11B, RNF43, LRPAP1,
NUAK2, NPRL3, AK8, PLD5, CLPTM1, KDELR1, DENND1A, PIK3C2A, MRPS34, GCC2, VPS13B, LACTB2, DNAAF9, IKBIP, NEDD4L, MAST4, GCLM, TPST2, TRMT112, ALDH3B1, EPHB4, RNF111, N4BP2L2, EPHA2, SEC61A1,
VASP, ROCK2, MLEC, LRRC23, HEATR5B, AKR1B10, DNASE1, FBXL18, DTNB, PPIP5K2, KRT18, MALSU1, SASH1, ALDH1A1, SLC44A1, EBF1, KRCC1, SMURF2, VPS53, SYT1, GPX2, ZFYVE9, GNAI1, FDFT1, RAB11A,
S100A6, SGCD, ACTN4, PWWP2A, DHRS3, PLCE1, UGP2, TMEM192, AUP1, TMTC2, MYO1B, TYW1, MICOS13, SPHK2, ATP2B1, AKR1B1, PLEC, TPD52L1, PRKCA, ACSL3, NAA20, KRT8, GSPT1, RIC8B, RPL37,
ZMIZ1, PPM1D, ATG13, ACBD5, ENSA, TLN1, RNF121, RHOQ, HIF1A, TMEM164, SLC39A11, PBX1, TP53I3, ANKRD33B, AGR2, RGS20, ZDHHC5, ZDHHC9, LIPH, TIMP2, RPS29, GBE1, TNS3, UBASH3B, CAPN2,
EREG, S100A11, CLIP1, LAMC1, TNFRSF10A, JAK1, SCD, TMED10, MOSMO, SIPA1L3, RNF10, TNFRSF1A, MAML2, PTRH2, CYFIP2, ITGA6, RPS27A, JUP, LTBR, MAP4K4, DST, ELMO1, GLYAT, ITGB5, CTSD,
HSD17B3, GALNT10, ANXA1, EYA4, TLE5, IFT81, MCFD2, TBC1D5, ARL4C, EGFL7, AKR1C3, VPS51, CYB5B, IGSF11, FDXR, G3BP1, PLCL2, AKR1C1, CDPF1, TNFSF15, SEMA3E, ARCN1, RPS9, PTGES2, RPLP1,
PTBP3, ZBTB20, STX1A, UBE2H, GSK3B, CERT1, ANXA4, ZSWIM5, ATOSA, NFE2L2, DNHD1, RNFT2, TM4SF20, EPB41L1, FAT1, ZBTB4, COPE, GAPDH, GPRC5A, HARS1, RPS27L, ERCC8, RPS19, SMYD3, APLP2,
PRRC2B, STAT6, ATP5F1E, FKBP15, ACOT9, HMG20A, FADS2, NAA25, ABTB3, OSBP, BCL2L1, VPS13C, TASOR2, SMAD3, NCKAP1, EXTL3, UGDH, RBM47, CHD3, ARHGAP42, ITGB1, PKD1L2, HELZ, MUSK, ABCC1,
SP100, CSNK1A1, UBL4A, CTTNBP2NL, AFF4, UEVLD, DIDO1, GPX1, RIN2, SPCS3, ASCC1, POLR3H, TOP2B, BAZ2B, TAPBP, MYOF, PARP4, ARRB1, DNAJC11, EPB41, UPF2, CD151, DSG2, ABCC4, HPGD,
FAM117B, RABAC1, LMNA, PSMC4, AP2M1, R3HDM2, HDHD3, GPR137, PPIB, BLTP2, CALR, DLG5, HMGCS1, EEF2, PTPRJ, CAP1, API5, DENR, RPL27, CST3, HIBADH, EGLN1, PTPRM, KLHL8, WNT7B,
FBXL17, USP49, BAX, FLNB, INAVA, ATP6V1A, TMTC3, PLPP1, BICD1, TNPO3, STX18, TMEM131, COX7A2L, SOCS4, NRP2, CLU, TRIO, MAVS, SLC35B4, BCAP31, MYADM, GPC1, CEP126, CD164, ACLY,
SLC7A11, TM4SF1, ZMYM2, RAB35, ARHGEF12, P3H4, KRT19, OSBPL9, ST3GAL5, RBFOX3, ACVR1, TM7SF3, C1RL, ZNF609, PAPPA, CAVIN1, PPP3CA, NDUFS1, SQSTM1, CCND3, FBXO22, BCAS3, ZNF236, CA12, TBK1,
HOMER2, GOLIM4, LPP, ACD, TBC1D22A, STX8, FGFR1, MYO10, CLINT1, MITF, DPP8, BMPR2, STAT3, TNFAIP8, CYP24A1, S100A4, H2AC6, ANXA11, PHF21A, SOX12, SPINT2, COQ10B, DYM, FGD4, CNTNAP3,
ATP1B3, EPS8, SLC2A1, DSTN, SLC27A2, BSG, UBR3, ELOVL7, CCND1, ATXN7L1, CD81, PTEN, EVI5, NQO1, BCAS1, UNC13D, GCNT3, MGST1, GRIN2B, ABTB2, LHFPL2, EPHX1, AMOTL1, RERE, TNFRSF10B,
TNKS, SYNGR2, PRKCI, MAP3K2, MLXIP, AVEN, FAM222B, CD99L2, PDZD2, ELF3, ALDH3A1, KRT7, TGIF1, EIF4G3, MACF1, GCLC, ORC4, HERC4, MTDH, TMEM184A, TJP3, HMOX1, GALNT1, CACUL1, SUSD6,
EPS8L2, LRP10, NSD1, GNAS, DDB2, NEMF, SWAP70, RAI14, TNRC6B, TMEM87B, UBA52, CHD6, GRAMD1B, UBC, SLC35F3, RPH3AL, P3H2, CEACAM6, MAML3, ZBTB38, ERGIC1, MPDU1, MYPOP, XPO4, VSIG10

Down-regulated or lower (500):
UBR5, HNRNPA2B1, ACTN1, HSD17B11, TFPI, PTPN12, KYNU, OPHN1, POU2F1, STRN3, USP36, MBNL1, GPHN, SPATA6L, NR1D2, APP, ENOSF1, IDE, FOXP1, LOC112694756, PIAS1, AGO3, CDKAL1, RSRC1, NOP58,
BCL9L, LAMB1, PGK1, FILIP1, RNF169, PRR11, MCM8, RNF213, FAF1, VEGFC, SLC6A6, CCNK, HECTD4, RDX, DIAPH3, GSR, SNAP25, NSD2, TMEM41B, ATAD2, TMOD3, USP37, MAPK6, KHDC4, SFXN1,
TNRC6A, PTMA, CTDSPL2, GPRIN3, ASH1L, RNASE12, PDIA3, HCFC1, ACACA, PDE3A, TUBA1B, VEZT, ACTG1, EHBP1, ITGA3, SOAT1, IGF2BP1, SCAF8, CCDC57, EIF4B, GSE1, RPS6KA3, LIMCH1, TFDP2, RPS16,
PAPSS2, YWHAE, ZFP36L1, PDE8A, TUBGCP4, YLPM1, IQCB1, EXT1, TRIM37, DEK, LDHA, HSP90AA1, BRIP1, UNC13B, IGFBP3, CEP55, CDC123, UACA, LRIF1, SATB2, PTGR1, TRAP1, MAP4K3, SYNCRIP, EIF4G2,
SF3B1, USP40, PDS5A, PPP4R1, DDX56, RPS20, CSNK2A2, EIF5B, CMSS1, CASP8AP2, MASTL, RAI1, CLASP2, PHIP, TMF1, LRMDA, UBAP2, TJP1, ATXN2, TANC2, DNAJC5, CAMKMT, ASXL1, SPIDR, PRELID2,
HNRNPD, WDFY2, KCMF1, SRRM2, EZR, SAE1, IARS1, RPS2, GEN1, PDIA4, ARHGAP11B, SLC22A3, AKAP12, RPL8, CPT1A, RABL6, THRB, YWHAQ, SPTBN1, RALGAPA2, BIRC6, POLA1, SIPA1L1, CACNA1D, TPR,
EIF4G1, CSE1L, MEGF9, TSG101, MED29, TACC3, PSD3, MELK, NRAS, ANP32B, IMMT, TNRC18, SDCCAG8, NUP107, LPAR1, NCOA7, PRPF8, RPS17, CRIM1, BRCA1, THSD7A, MGA, ABCC3, NFATC2IP, INO80,
RBM25, FANCC, H4C3, RRM1, WWOX, CHD1, PAFAH1B1, PRKDC, BMPR1B, COX8A, LMTK2, TPD52, VMP1, SEPTIN6, NUSAP1, PUS7, ICE2, SREBF1, PTPN3, CDC42BPB, SLC7A1, AMFR, PRRC2C, CAMTA1, ATRX,
SP3, TUBD1, R3HDM1, PHC3, PMEPA1, MYO19, TOP2A, PLA2G4A, ACBD6, DAPK1, SUPT16H, TACC1, MPP3, PUM1, ZNF33A, NUP98, RC3H1, ZFP36L2, DNAJC1, SFXN5, PKN1, KNL1, MYO18A, NFIA, ENAH,
TUSC3, SLC25A37, MEIS2, CEP128, MTUS1, THRAP3, VCAN, PLIN4, PIP4K2A, LINGO2, NUP214, PDK4, HEATR1, PPP2R5C, CEP89, CCDC138, TCF3, RRP12, ELF2, DHDDS, MTCL1, MAU2, LRBA, REPS1, HNRNPU,
CNTNAP3B, PKP4, MPHOSPH9, SYNE2, WDHD1, COX5B, PHF14, ARHGEF28, MKI67, LRP8, NAP1L4, SCN9A, NAP1L1, CDK5RAP2, RASSF8, IPO9, ZNF367, GJD3, ZZEF1, XPO1, KIF11, HSPD1, RPL4, ALDH3A2, WNK1,
ECT2, UBE2R2, HERC2, SMC4, KPNA2, POC1B, CALM1, CORO1C, BRAF, NCOR1, TTC28, NR6A1, KDM4C, FHIT, TTL, DDX52, PDLIM5, USP34, TMSB10, SMC5, PLEKHA7, NEO1, FLVCR1, CCDC88A, PER2,
SHANK2, HNRNPF, MED13L, UBE2E2, RBL1, HDLBP, SLA2, SESTD1, AKT3, IPO7, NUCKS1, CNOT4, ZNF638, PRC1, PUM2, GRB2, STIL, SFMBT2, MUC5B, ERMP1, TPM4, AATF, TLK1, ARID1B, DENND5B,
ZNF148, TUBB, KIF18B, CCT2, HSP90B1, PCED1B, IMMP2L, ANTXR1, NCAPD2, HJURP, MIS18BP1, ADGRA3, SUZ12, NTRK3, RBMX, MRPL13, MKLN1, ATXN1, UBA2, CACNA2D1, SPATS2, COP1, ATP9B, ARFGEF2, CCT5,
CDC27, DNMT1, UCHL1, UBE2O, NRF1, AUTS2, KIF18A, EML4, NSD3, TOR1AIP2, ARHGAP26, ZFR, LSM14A, GPATCH8, FAM13A, ELL2, XPR1, LYN, LBR, DCBLD2, LCLAT1, SNX1, LIN52, NT5C2, GABRB3,
TRIM56, SMIM44, MYBL2, UNK, MACROD2, LRPPRC, FN1, TPX2, PDE1C, PATJ, MCM4, NCKAP5, MAP3K20, MSH6, SEC23A, WWTR1, HELLS, VCL, DLG1, PABPC1, RAD51B, ARID1A, IRS2, ANKRD11, RPL7A,
ATAD5, MSH2, WWP2, PPA2, MCM9, TOPBP1, ARHGAP5, TAF15, GPC6, SLC45A4, ARHGAP35, AAGAB, RTN4, XPO7, SLC12A2, AOPEP, UBE4A, LIMS1, SGO2, NCAPG2, RHEB, GLIS3, THOC2, SCFD1, SMARCC2,
PTPRF, FAM107B, SUMO2, SERBP1, PPM1G, UBE3C, GTF3C4, MCU, CBX5, PAWR, GPCPD1, SLMAP, PDE4D, NFIB, CENPF, USP3, RBM6, SUGP2, DDX6, BAZ1B, JMJD1C, PDE10A, CENPP, LARP1, FTL,
BNIP2, SPRED2, PDE7B, GLYR1, SEPTIN7, NCOA1, CHST11, CAMK2D, CPLX2, TOP1, KIF14, TKT, CKAP5, GTF3C2, RPLP0, MZT2A, TARBP1, ATAD2B, BOD1L1, MUC5AC, TRAF3, CD46, WDR62, FANCI, FBXO17,
CREBBP, ASPM, H3-3B, GTF2F2, SNRPA, LGALS12, KMT2C, FANCA, RRBP1, TEAD1, CFDP1, ANLN, KIF4A, SMC3, PCBD2, SMARCC1, ARB2A, HDAC8, PYGL, NUFIP2, SMAD2, CDK13, ATP9A, FLNA, IST1
